Gene set: Modulating Substratum Biochemical Properties GSE138676 1
Species: Mus musculus
Database: Enrichr library RNAseq Automatic GEO Signatures Mouse
Study: GSE138676
Set type: genes differentially expressed between conditions of a GEO RNA-seq study

Up-regulated or higher (250):
Aagab, Abcc1, Abcc8, Adam10, Adgrg1, Adgrl3, Alcam, Ank, Ano1, Ano8, Anp32a, Anxa1, Apbb1, App, Arhgap44, Arhgdig, Arhgef12, Arrdc1, Arvcf, Atp2a3, Atp8a1, AU021092, B3glct, BC030870, BC067074,
Bcam, Bcl7a, Bmp5, Cab39, Cad, Camkk1, Camta1, Capn2, Capn6, Casp2, Cblb, Cd24a, Cd276, Cd55, Cdc42ep3, Cdc6, Cdh1, Cdh16, Cdk14, Cds1, Celf2, Celsr1, Celsr2, Ces1d, Cgnl1,
Cldn3, Clstn1, Col11a1, Coro2b, Cracd, Cracdl, Crlf1, Cux1, D430019H16Rik, Dlg3, Dll4, Dmtn, Dock1, Dpp4, Dtx4, Efhd2, Entpd3, Epb41l1, Epcam, Eps8l1, Esrp1, Ext1, Eya2, Eya4, Ezh2,
Fam171a1, Fam174b, Fam199x, Fam3c, Fam53b, Fgfr2, Fgfr3, Foxp2, Frk, Frmd5, Fzd2, Gdf5, Gjc1, Glcci1, Gls, Gng10, Gpc1, Grhl2, Grid2, Hmcn1, Hs2st1, Igfbp5, Ildr1, Inava, Iqgap1,
Irx1, Irx2, Itga6, Kctd8, Kras, Kremen1, Krt19, Krt7, Lamb3, Tbx1, Lmnb1, Lpcat1, Lrfn4, Lrrc1, Lrrk1, Mal2, Maoa, Map3k5, Map3k9, Mapkapk3, Mbip, Mbnl1, Mcf2l, Mecom, Med12l,
Mfsd6, Mical2, Mllt6, Pfn2, Msln, Mtfr1l, Mtus2, Muc1, Mvb12b, Myh14, Myh7, Myo5c, Myof, Myzap, Nedd9, Nelfcd, Niban2, Nkain1, Nkx2-1, Notch3, Nr2f2, Nrep, Nudt4, Nup210, Osbpl6,
P4ha3, Paip2b, Peg12, Peli1, Peli2, Pgcka1, Phka1, Pkp4, Plcb4, Plch2, Plxnb1, Ppm1h, Ppm1l, Ppp1r14c, Ppp1r37, Ppp3ca, Prep, Mbp, Ptprf, Pxdn, Rab15, Rac3, Rad21, Rarb, Rasef,
Rassf9, Rbmx, Retreg1, Rnf150, Ro60, Rps6ka6, Runx1, Ryr2, Samd10, Samd9l, Scarb2, Scn5a, Sec14l3, Sema3c, Sema3e, Serpinb9, Sesn3, Sfta2, Shisa4, Shisa7, Shtn1, Sipa1l3, Slc12a2, Slc24a3, Slc44a2,
Slc6a14, Slit2, Smarcd3, Sorcs2, Sorl1, Sox12, Sox6, Ssx2ip, St14, St8sia2, Stam, Stx19, Syne2, Sytl2, Tbc1d16, Tbc1d9, Tgfb2, Thsd4, Tle2, Tln2, Tmem123, Tmem178b, Tmem181a, Tmem231, Tmod3,
Tmsb4x, Top2b, Tpbg, Tpd52, Trim3, Trim59, Tspan15, Ttc9, Tyro3, Ube2e3, Uchl1, Unc13b, Usp13, Vwa2, Wfdc2, Wls, Zbtb18, Zbtb7c, Zdhhc2, Zfhx2, Zfp606, Zfp608, Zfp664, Znrf1, Zswim5

Down-regulated or lower (250):
Actr3b Acvrl1 Adamts9 Adarb1 Adgra2 Adk Ahcyl Aldh1b1 Aldh1l1 Aldoc Amn Aprt Arhgap28 Art4 As3mt Asb4 Asl AU015836 B4galnt2 Barx2 Bcar3 Bex1 Bex3 Boc Brinp1
Btnl5-ps C1qtnf6 Cacng7 Cald1 Calml4 Camsap3 Ccdc3 Ccn4 Cdh6 Cdhr5 Cdo1 Chrm2 Cltrn Col13a1 Col17a1 Col9a1 Col9a2 Cped1 Crispld2 Cth Cubn Cxcl14 Daam2 Dab2 Dbi
Ddt Dio2 Dkk1 Dkk2 Dlx2 Ebpl Edem3 Elovl6 Emb Enpp3 Ephx2 Eps8l3 Fads1 Fads2 Fbln1 Fgd3 Fndc3c1 Fndc5 Foxf1 Frmpd1 Gas1 Gcat Gdf10 Ggta1 Gli1
Glrx Gls2 Gng2 Gsdmd Gucd1 Gypc Habp2 Hexb Hnf1a Hoxb2 Hspb7 Idh3a Ifi27l2b Ifitm2 Ifitm3 Igsf1 Il11ra1 Insyn2b Irx4 Itga4 Itga5 Jag1 Kcp Kif26a Klf2
Klhl13 Klhl29 Kremen2 Krt5 Ldlr Lgals2 Lgals3bp Lgr4 Lin28a Lrp1 Lsp1 Mab21l3 Med13l Meis1 Meis2 Mest Mical3 Minar2 Minpp1 Mr1 Mrps18b Mst1r Msx2 Muc13 Mvd
Myh11 Mylk Myo15b Myo6 Myo7b Myocd Naip6 Naprt Nectin1 Negr1 Nkain4 Nkd1 Npr3 Tec Nsdhl Ntf3 Oaf Olfml1 P3h3 Padi3 Parm1 Pcyt2 Pdgfrb Pecr Peg3
Pgm5 Phka2 Pip4p1 Pipox Pkdcc Pla2g2f Plekho2 Plgrkt Pltp Pnpla3 Podxl Prickle2 Prkg2 Prlr Prmt2ip Pros1 Prxl2a Psd Ptch2 Ptges Rasa3 Rasgrp3 Rbms3 Reg4 Retsat
Rffl Rnf144b RP24-560O24.2 Runx1t1 S1pr3 Scamp5 Scly Scube3 Sdk1 Sdk2 Sec23a Serping1 Sfrp2 Sh3tc2 Shc1 Slc25a1 Slc51a Slc52a3 Slc8b1 Slfn2 Smarca1 Smim1 Smoc1 Snai1 Sncaip
Sned1 Acat2 Sostdc1 Sox13 St6galnac6 Stard4 Stard5 Stat2 Steap1 Steap2 Stim1 Stimate Sulf1 Sycn Synpo2 Tbrg1 Tceal5 Tceal8 Tcim Tdrd7 Tecr Tenm2 Tfpi Tgfb1i1 Tgfbr3
Tkt Tlcd1 Tmem26 Tpcn1 Trim2 Tshz2 Tshz3 Tspan18 Tspan9 Tst Uba7 Unc5cl Ush1c Vegfd Vil1 Vim Vkorc1 Vstm2b Wnt3 Wnt6 Wnt9b Zc3hav1 Zcchc24 Zfp811 Zfpm1
